ARPC3
Homo sapiens, Harmonizome dataset LINCS L1000 CMAP CRISPR Knockout Consensus Signatures

actin related protein 2/3 complex, subunit 3, 21kDa. This gene encodes one of seven subunits of the human Arp2/3 protein complex. The Arp2/3 protein complex has been conserved through evolution and is implicated in the control of actin polymerization in cells. Alternatively spliced transcript variants have been found for this gene. [provided by RefSeq, Dec 2013] (NCBI Entrez Gene Database, 10094)

Link: https://ncbi.nlm.nih.gov/gene/10094
Set type: gene perturbation
Association: gene-gene associations by differential expression of gene A following perturbation of gene B
Measurement: gene expression by L1000 assay

Increased expression (249):
LYZ, S100A9, S100A8, SELENOP, ASS1, JCHAIN, S100A12, CA2, CA12, TMT1A, SOX9, ETS1, AKR1B10, ELANE, MNDA, HSD17B2, WIPI1, MAMLD1, AZU1, NID2, SAT1, NPY1R, TCN1, ADI1, PDCD4,
MUC2, SERPINF1, TFF1, ASNS, C5AR1, EIF2S3, MUC5B, PADI2, CTSS, SERPINB1, ENPP1, ALOX5AP, CEACAM6, XIC, ARMCX3, S100P, MAFB, KLHL9, OLFM4, SERPINA1, GPC4, DNAJB6, PEG3, CPA3, TMEM45A,
ISG20, MAGED1, SPINK4, CXCR4, HK2, CTSG, TBC1D1, F3, ITPRID2, A2M, CLCA1, ITK, SCGB2A2, DEPTOR, GCNT3, FCGBP, CD55, OLFML2B, DNAJA3, ACOX2, AKAP9, LGALS13, NUPR1, DMTF1, DNM1L,
LGALS3BP, RAI14, G0S2, COL21A1, DNAJC12, DUOX2, TNFSF10, MS4A3, TOX3, FNBP1, CCL8, ELP1, TM4SF4, HHEX, FCER1G, NT5E, PRRG1, IL1RN, SMC1A, WWOX, MMP9, MT1X, ADM, FABP4, ZBTB18,
COL11A1, MZB1, GNA11, CASP10, LY96, IFITM1, UAP1, NCF4, COX7A1, DAP, CAMP, BLNK, SLC31A2, DRC9, TYROBP, LTF, MORC4, KAZN, USO1, CRISP3, EFHD1, PIN1, PLCB4, HDLBP, VAMP8,
SEC31A, POU2AF1, BAG3, ALOX5, HLA-DRA, ZHX2, SELL, LGALS4, PTPRK, TRIM22, TNC, TMEM255A, ECPAS, PLAUR, HBB, GSTK1, COPB2, MAPK13, OGT, CD86, RRAGD, DEFA4, ASPN, AZGP1, CD53,
CYP1B1, SAP30, CFD, INSR, MARCHF3, XBP1, SCD5, EIF2S2, PLXND1, GBP2, PLEK, BBOF1, PRTN3, TIMM9, CSTA, SLC46A3, CLGN, ADCY9, H2AZ2, COL15A1, CXCL8, ITGB4, MFAP4, BCL11B, WBP2,
EPB41L3, MKRN1, PLBD1, LOX, MPO, YIPF6, KDM7A, PLS3, HOXD1, SCRG1, MYO5C, UBE2H, BBX, SLC24A3, RFC1, TENT5C, RAB8B, CREB3L1, REEP1, ANO1, VAMP1, SERPINB9, CCR7, OGA, PHF20,
MPC1, BACE2, GRN, HMGN5, CITED2, CYBRD1, EEIG1, ADAMDEC1, VAV3, SLC39A14, PLAU, IL6, CDKN1A, RTCA, CEACAM7, SSBP2, HSPA4L, F5, NDUFB1, STX8, STK39, COL14A1, MYO1D, UQCR11, DMXL2,
ATP10B, CLINT1, MAN2A1, ZG16, CUTA, ZNF277, MPHOSPH6, CRABP1, CYBB, SMARCA2, ENTPD1, SEC62, LITAF, ALDH18A1, TMEM230, BIN2, CD74, RGS3, SULT1A1, ITGA6, SLAMF7, LSP1, LOXL2, RAB13

Decreased expression (250):
ID1, RPS4Y1, LAMP5, NNMT, YTHDF1, TAGLN, IGF2BP3, NETO2, CADM1, TACSTD2, FOLR1, ID4, UBE2S, NFKBIE, TNNT1, PMEPA1, EMX2, ID3, NRCAM, NPR3, HACD3, DYNLL1, NEBL, CXADR, ACP3,
BAX, DPYSL3, LGALS1, MBOAT7, CALB1, PRR7, ADIRF, KDM5D, TIMP3, LY6E, HOPX, SFN, RHOBTB3, ALDH3A1, EML3, H2AX, P3H2, MYH11, SNAP25, SOX17, KLF10, MFAP2, PTN, NMU, FERMT2,
CPM, GUCY1A1, EFEMP1, VPS37B, EIF1AY, RIPK4, GULP1, EEF1A2, CDC42, PODXL, CSRP2, EMP1, MSMB, AMD1, HNRNPA0, CYB561, PEA15, MPZL2, AMACR, GLB1L2, DENND2D, S100A10, SLC27A3, MYL9, SPARCL1,
CD1E, RND3, NSG2, TRIM28, BCAT2, SYT1, SMAD7, BMP7, MEIS2, CD320, TRAF4, AP1S1, CDH2, ARF3, C7, GPM6A, KRT19, DACH1, RRAS2, NPY, NUSAP1, F2RL1, RCBTB2, NEDD9, GRAMD4,
ZBTB16, MUC16, TUBB6, SRSF6, S100A6, KANSL2, ODC1, ID2, EPS8L1, ASRGL1, ADISSP, IL1R1, MMP7, DPYSL2, GINS1, CAV2, HTATIP2, PAEP, RAB21, SERPINB2, PRMT1, TNNC1, EXPH5, VEZF1, ARID4A,
EFNB2, TACC1, TMPO, IFRD2, NOVA1, EREG, NR4A1, STX3, NEFH, RHOF, FSD1, GNG4, MSLN, HMGCS1, VANGL1, MIOS, CCNA2, KLK8, GAS6, SLCO3A1, EDN1, BOP1, FLNA, SCD, KLF6,
NPR1, TMEM176B, ALCAM, PLCB1, FBXO21, TPM4, RDX, AHR, MAP7, CST3, KDM3A, APOLD1, PCP4, TRAF5, ALDH1A1, ABCB1, ZBED2, UBE2M, RAB5C, FASN, CMTM6, TMEM223, CIT, FABP7, ASCL1,
SPRR3, ALDH3A2, TDG, POLE2, MT1M, CYP2J2, HSPB8, TAGLN2, ANXA3, NPM3, APH1A, PPP2R1B, RLIG1, DLST, SLC47A1, CDKN2C, VEGFA, CLIC5, ERBB4, SUMO3, IER5, NFATC3, P2RX5, SPOCK1, PGC,
CRIP1, HTR3A, EPHB2, IPO13, MYLK, CCT2, SNCA, MUC1, GSTT2, B3GALNT1, POSTN, APOC1, DHCR24, TOX, DCLRE1C, PHACTR4, SDC4, HTRA1, SLC19A1, CDCA4, NECTIN3, PRKD3, PWP1, ECHDC3, ENC1,
SOCS6, KRT8, SGCG, PENK, NUDT4, PPP1R14B, FKBP10, SMAGP, AKAP8L, LMNB1, S100A2, NCAPD3, RUNX3, GMPR, GPX3, AQP4, ALDH8A1, FRMD4B, NENF, CCNB1, PGAM1, ESRP1, CBR3, GRAMD1C, UCKL1
